# CPC013 HEPG2 6H-bg fa 0953-10.0

Organism: Homo sapiens
Source: Enrichr library LINCS L1000 Chem Pert
Set type: genes differentially expressed after treatment with a drug or compound
Resource: https://clue.io/

Up-regulated or higher (48):
ABR ACOX1 ANGPT2 ATP6V0A1 ATP8B2 BRCA2 BRD3OS CALU CDC42EP4 DISC1 DTX2 FOXJ3 GABBR2 HACL2 HMOX2 HS3ST3A1 HSPG2 HSPH1 HUS1 IFNGR1 IGF1R IGHM IL12A KHDRBS1 LGR4
LMX1B LY75 MARS1 MELK MICOS10P1 MPP3 NOAZFP NOX4 NPAS2 OR10J1 PBX1 PCSK2 PMEPA1 PSORS1C2 PTK2B PTPN21 RGS9 SASH3 SMYD3 TAF6 TBC1D1 YRDC ZNF10

Down-regulated or lower (50):
ADAR, ADO, ANKRA2, ANKRD12, APEH, APPBP2, ARRB2, ASMT, ATP2B1, BAD, BLNK, BLOC1S1, CA14, CACNB1, CALCOCO1, CCDC93, CCNH, CD81, CDC14B, CHL1, CNTLN, COL4A5, CPNE6, CRYZ, CYP4A11,
DDR1, DNAJB1, DUSP3, EBP, ENPP1, FAM174B, FBXO9, FOXD2, GAA, GNG11, H2BC8, HESX1, ICAM3, METRN, NALF2, NPEPL1, NR1I2, OXA1L, PIK3R4, PLEKHH3, TFDP1, TMCO1, TSPAN4, VCAN, WDTC1
